Set: TCIRG1
Species: Homo sapiens
Database: Harmonizome dataset LINCS L1000 CMAP CRISPR Knockout Consensus Signatures
Description: T-cell, immune regulator 1, ATPase, H+ transporting, lysosomal V0 subunit A3. Through alternate splicing, this gene encodes two proteins with similarity to subunits of the vacuolar ATPase (V-ATPase) but the encoded proteins seem to have different functions. V-ATPase is a multisubunit enzyme that mediates acidification of eukaryotic intracellular organelles. V-ATPase dependent organelle acidification is necessary for such intracellular processes as protein sorting, zymogen activation, and receptor-mediated endocytosis. V-ATPase is comprised of a cytosolic V1 domain and a transmembrane V0 domain. Mutations in this gene are associated with infantile malignant osteopetrosis. [provided by RefSeq, Jul 2008] (NCBI Entrez Gene Database, 10312)
Link: https://ncbi.nlm.nih.gov/gene/10312
Set type: gene perturbation
Association: gene-gene associations by differential expression of gene A following perturbation of gene B
Measurement: gene expression by L1000 assay

Increased expression (250):
TM9SF3, IFI27, POLG2, ATF3, IFIT1, HSPA1A, SCGB2A2, GNAS, PEG10, ISG15, SYNGR3, DHRS2, DEFB1, KRT7, IER5, ANXA1, MCL1, AMDHD2, ABAT, NEU1, NPY1R, IFI44L, THBS2, PLAAT3, ZMAT3,
OXTR, PLK2, HSPH1, HSPA6, GPRC5A, GEM, MT1X, AREG, CMAHP, OGA, CYP1A1, KRT14, DNAJC12, S100A10, EPCAM, KLHL24, TRAF4, IFI6, L1CAM, MAP1LC3B, CXCL10, PIP, FABP4, SMAD3, VNN1,
AHR, SP100, MSLN, ABCG2, OPN3, SGCE, ARHGAP29, SAT1, TSC22D1, DNAJC6, EFNA1, ARHGEF3, COG7, NVL, TNFAIP3, ESR1, IFIT3, CXCL2, WDR26, KYNU, TACSTD2, VAMP8, PMAIP1, BRD2, CYP1B1,
CCNA2, FLRT3, DNAJB1, SLPI, KLF6, LRRFIP1, RBM34, PSAP, HMOX1, BIRC3, KMO, LEPROT, LYPD1, SNHG32, MT2A, MT1F, SERPINA5, PHLDA1, CTSD, PIP4K2C, RAB8B, GRB7, MAFB, MAMLD1, MX1,
ZNF91, CDKN1A, PROM1, PDGFC, BIK, POLR2D, KIAA0040, GADD45A, TNFRSF10B, CFB, IFI44, ZBED2, TUFT1, RNF103, WT1, ITCH, ERGIC2, SAMD4A, EMP1, PDCD4, NPIPB3, DNAJC1, DKK1, LGALS3BP, ATP6V1C1,
SS18, UBFD1, CAMK2N1, S100A11, SCN3A, SGPL1, ARMCX3, E2F3, KLF4, DUSP5, NFKBIA, APOD, TSPAN31, SNX11, LCP1, OAS1, FGF13, DDIT3, SCARB2, INAVA, PLIN2, PLAAT4, QPRT, GPR137B, ICOS,
SHTN1, ZBTB10, BCL3, GALNT6, SP110, ISG20, KCNJ16, RIPK2, EFHD1, PRNP, SYCP2, TNFSF10, TSC22D2, ZNF706, PNMA8A, TEX10, TFPI2, WBP1L, WWC1, RGS4, RPS27L, MAGEA1, PPIF, CCR7, HCRTR1,
SEPHS2, RAB5A, TGFA, EVI2A, GATA6, JMJD1C, PEG3, NPR1, SNAPC1, CTSC, KRT19, HTR2B, SERINC1, PFDN2, C5AR1, WAPL, MYOF, MICB, IFIT2, BAMBI, EIF5B, GOLT1B, LMCD1, HTRA1, IFIH1,
PXDC1, TIPARP, OPTN, H2BC5, PIK3IP1, RRAGC, PARP12, PRSS21, MCOLN1, BHLHE41, PPP1R15A, LINC00623, RETREG2, DNAJB2, MAGEA12, NEAT1, INHBA, DSTN, TAPBP, ZNF165, CLEC2D, NOAZFP, SLC1A1, AMOTL2, PMS2P3,
YAF2, ATP6V0B, PRKAA1, PIP5K1A, THBS1, ATP6AP1, GPX3, ATP6V1G1, TM4SF4, SEC62, CRK, IL6, RAB29, ELF3, PTGES, TENT5C, ELF4, STK10, FTH1, ASPN, ZNF281, TUBB2A, CXADR, HSP90AA1, DNAJC2

Decreased expression (248):
DNMT3A OLFM4 RPS4Y1 MAP7 ZDHHC6 P3H2 IMPA2 LGR5 MMP12 ARHGEF12 GAPDH HPGD CHI3L1 EIF1AY TMEM158 PLA2G2A ELANE KDM5D GJA1 CPA3 SELENOP FSTL1 CD40 PRUNE2 PKM
TTN CHKB ENPP2 EPHB2 CNN3 RANBP1 CKM PUF60 FGFR3 LTF TPSAB1 FASN ATP1A2 LOX PPP1R3C ALPL BIN1 TBC1D16 ACTA1 SLC37A4 BCL11A MMP3 PRDX2 SPINK4 SRGN
NUSAP1 DACH1 SLC4A4 TGFBI DEFA5 RAPSN COL1A2 MYBPC2 RNASE1 PLAGL1 ACTC1 SERPINE2 MME MYBPC1 DEFA6 MB SLC6A8 PMP22 COXFA4L2 TBX3 LMNB2 GPX2 MALL PLPP3 MCM5
MYL2 AURKB MPO FOXM1 REG1B COLEC12 FXYD6 IDO1 SERPINB3 IFITM3 REG3A H2AX PLOD2 DPYSL3 ANP32E MYB FHOD3 MS4A3 COL6A2 MYL1 SNX7 CA9 ANO10 TUBB4B H1-0
FADS1 DLGAP5 BNIP3 S100A2 ZBED1 FXYD1 HMGB1 RAB38 GBE1 CEACAM6 TMSB15A CLCA1 S100A12 REG1A FABP7 HBS1L HOPX SLCO4A1 IDH2 GLB1L2 PRKDC CEACAM1 CHST2 DES SLN
FBN2 LDB3 CEACAM5 NTS LPAR1 DMPK HMGB3 TNNI2 PYGM KIF20A UNC13B DCHS1 TFF3 NCAPD3 S100A9 IFITM2 KIAA0930 AKR7A2 GSTA1 TPM2 FBLN1 CSRP3 PSIP1 EPHX3 FCGBP
CPE MYL11 GALNT12 SERPINB4 P4HB FOCAD DLK1 DDR2 XRCC6 RXRA LY6D SLC16A1 TPM3 ACP3 PRC1 COL3A1 NDRG1 PRODH TNNC2 FOXF1 PMEL ADARB1 BPI ZBTB18 SNCAIP
NQO2 EPHB3 KIF15 CDKN2C SUB1 RBFOX2 DUOX2 ABCC4 GMPR SRC ACSL5 EFEMP1 KCNE4 TPI1 DCXR GPSM2 GPI MLEC CAMP ZNF589 PLN KLHL41 DDAH1 PSAT1 ACO1
KDM1A PACSIN3 ASF1B SLC25A6 APLP2 FZD5 EPHX2 MTCL1 EPHX1 AKR1C3 PSMC3 ENO1 BTBD3 PDZRN3 FERMT1 CTSG PLCH1 KCNK3 SPRY2 KCNN2 TNNI1 CD200 ATP2A2 LYZ DPYD
HYOU1 MCM2 AKAP7 AZU1 HBB HMGB2 TBC1D4 TNNC1 VPREB3 PRTN3 AGPAT5 SPINK5 TOP2A TK1 MANSC1 MYOZ1 CASQ2 L1TD1 CTNNBIP1 ZIC1 SERPINB5 INSIG1 FCGRT
